Organism: Mus musculus
Source: Enrichr library HDSigDB Mouse 2021
Set type: gene signatures collected for Huntington's disease research
Resource: https://www.hdinhd.org/

Genes (57):
Pir, Uba52, Gspt2, Kdm5d, Sod3, Ubqln2, Ddx3x, Brms1l, Kdm5c, Ddx3y, Dpf2, Helq, Mast4, Rps4x, Rps26, Thoc2l, Rwdd2b, Txlng, Usp9y, Zfx, Rpa1, Trim61, Usp9x, Itgb1bp1, Tceal8,
Pdha2, Pggt1b, Nsmce1, Jade3, Mmgt1, Rtn2, Vps72, Meg3, Cat, Tab3, Tob1, Magt1, Elp5, Snap29, Pdha1, Pja1, Thsd4, Tshz3, Med14, Rbm46, Nlrp2, Mcts1, Cox7b, Ids, Crybb2,
Tspyl5, Ttc32, Eif1ax, Ctsf, Septin11, Hmg20b, Pkib

Set: Expression In SA01 Vs VUB03 MPCs GSE7177
Study: GSE7177
